# Neil1 Neil2 Neil3 Teratoma GSE130080 1

Organism: Mus musculus
Source: Enrichr library RNAseq Automatic GEO Signatures Mouse
Set type: genes differentially expressed between conditions of a GEO RNA-seq study

Up-regulated or higher (250):
G430049J08Rik, Larp4, Ccnb1, Tbl1x, Kif23, Zfp988, Las1l, Ipo5, Trip12, Tdrd12, Jarid2, Top2a, Zfp125, Zfp997, Fmr1nb, Gm13230, Rhox9, Nop14, Hormad1, Cul4b, Psg29, Fabp3, Zfp982, Nabp1, Esco2,
Cd59b, Fndc3c1, Ftsj3, Gm2381, Arid5b, Haus7, Slc2a3, Rsl1d1, Hspd1, Zfp992, Irak1, Igbp1, Amer1, Dnmt3l, Prdx1, Pola1, Rpl8, Rhox5, Calcoco2, Magec2, Asns, Zfp998, Resf1, Shmt1, Cct3,
Sdc4, Tcea1, Maged1, Sin3b, Foxo4, Aen, Psrc1, Tet1, Zfp980, Dsg2, G6pdx, Eif2s2, Pycr2, Rif1, Rpl32, Tfcp2l1, Rpl4, Terf1, Slc39a4, Gdf3, Lage3, Rpl7a, Ass1, Cct8, Renbp,
Nr6a1, Gm17067, Tdh, Sbsn, Usp28, Glrx3, Hspa8, Plekhf2, Pik3cb, Ubl4a, Dut, Dmrtc1c2, Fam50a, Pnma5, Pbdc1, Plbd1, Gldc, Rps4x, Rps6ka6, Dhx16, Khdc3, Slc16a1, Jade1, Mageb16, Bcor,
Aire, Tfrc, Trp53inp1, Gnl3, Morc1, Suz12, Zbtb44, Mreg, Stx3, Ca2, Cdh1, Septin1, Magea9, Epcam, Zfp534, Idh3g, Dbf4, Rps24, Cldn4, Fmr1, Phka1, Abcb7, Dusp9, Slc6a8, Triml2,
Zfp185, Parp1, Eno1b, Vbp1, Ogt, Spaar, Pnma6e, Six6, Sh3d19, Eda2r, Pgk1, Tab3, Tfpi, Cdk12, Stk31, Pa2g4, Tpd52, Rpl7, Slc7a3, Zfp985, Taf1, Irf1, Nr0b1, Fbxo15, Ldhb,
Rps26, Dennd2c, GM13225, Naa10, Noct, 4930447C04Rik, Cripto, Zfp981, Hsp90aa1, Hells, Bcat2, Atf7ip2, Gm10275, Pkd2l1, Dlg3, Emd, Gk, Zfx, Zfp979, Rhox6, Eif2s3x, Pmm1, Hat1, Tjp2, Ceacam9,
Dppa5a, Rpl39l, Dkc1, Lefty2, Efhc2, Serpinb9g, Hmgn5, Nono, Klhl13, Sfmbt2, Elf3, Yipf6, AU015836, Atrx, Nopchap1, Ranbp17, Smc1b, Tuba3a, Zfp978, Slc19a2, Eif4a-ps4, Aqp8, Otud4, Eno1, Nucleolin,
Akap1, Pabpc1, Zfp600, Dppa4, Brwd3, Esrrb, Nhp2, Ahcyl, Rps3, Usp7, Ssr4, Jade3, Eif4ebp1, Rest, Aass, Nsun2, Nanog, Arl14epl, Dnajc21, Nolc1, Tcl1, Rpl10, B4galnt3, Serpinb9b, Rps27a,
Bcap31, Alg13, Acp6, Mpp1, Rps17, Rps27l, Klf9, Cox7b, Zfp984, L1td1, Nxf7, Kif4, Rex2, Brcc3, Tfap2c, Zfp951, Baz2a, Kcnk1, Rlim, Rbpms2, Cited1, Atp6v0a4, Gpx4, Mybl2, Npm1

Down-regulated or lower (250):
5730455P16Rik, Abca1, Ablim1, AC149090.1, Adamts16, Adamtsl1, Aff3, Agtpbp1, Alcam, App, Arhgef26, Armcx2, Armcx3, Asic4, Baiap3, BC037034, Bmp3, C1qb, C4b, Ca14, Cacna1c, Cacna1h, Cacnb3, Cadm3, Cckar,
Cd47, Celsr1, Chat, Chid1, Chrm2, Chrna3, Clec4a2, Clvs1, Cmtm8, Cntfr, Cntn2, Cntnap1, Cplx2, Crabp1, Crhbp, Cstpp1, Ctss, Cxcl13, Dbn1, Dchs1, Dennd11, Dixdc1, Dlec1, Dnah11, Dnm1,
Doc2b, Dock3, Dock4, Dpy30, Drc3, Dtx3, Ebf1, Ecel1, Ecrg4, Eeig2, Endod1, Eno2, Fads1, Fads3, Fam53b, Fat4, Fcrl2, Fgf13, Fhl1, Fign, Foxa1, Foxj1, GM42742, GM9747, Gnat3,
Golim4, Gpc2, Gria3, Grin2d, Hbb-y, Hdac11, Hivep2, Hmgn3, Hoxb1, Hoxb3, Hoxd3, Hs6st2, Ifngr2, Ift172, Igdcc3, Isl1, Ism1, Itgb2, Itm2b, Kbtbd11, Kctd8, Kif26b, Klhdc8b, Lamp5, Lbh,
Lhx4, Limch1, Limd2, Lrrc4, Lrrc51, Lrrc8b, Lyz2, Mab21l1, Mab21l2, Macroh2a2, Mal2, Man2c1, Map1a, Map7d1, Mast4, Mcrip1, Meis1, Meis2, Meis3, Memo1, Metrnl, Mgat5, Mn1, mt-Nd3, Mtss2,
Naaa, Nectin3, Nefl, Nefm, Neil3, Neo1, Neurod4, Nhlh2, Nhs, Nkx6-1, Nr2f1, Nr2f2, Nrep, Ntrk3, Olfm1, Onecut1, Onecut2, Osbpl5, Osbpl6, Pappa, Pbxip1, Pcdh7, Pcdh8, Pcdhb11, Pcdhb17,
Pcdhb20, Pcdhb22, Pcp4l1, Pcyt1a, Phldb1, Phox2b, Pigk, Pigq, Pik3r1, Plcb1, Pld3, Pon3, Pou4f2, Ppp1r9b, Ppp2r5b, Prelp, Prex1, Prkar2b, Prnp, Prph, Prxl2a, Ptprd, Ptprr, Ptpru, Pygb,
Rac2, Rap1gap2, Rec8, Robo1, Rprm, Rtl8b, Cd36, Scd2, Scn9a, Selenow, Septin6, Sfi1, Sp5, Sgcb, Shc2, Shh, Shox2, Slc10a4, Slc16a7, Slc18a3, Slc22a17, Slc4a3, Slc8a3, Slco3a1, Slit3,
Smad3, Smpd3, Snap47, Sncg, Sobp, Sorbs2, Sort1, Sppl2b, Srgap1, Stxbp6, Syt2, T, Tbc1d16, Tbx20, Tcaf1, Tet3, Tfap2b, Thsd7a, Thsd7b, Thy1, Tll1, Tlr13, Tmem132a, Tmem198b, Tppp3,
Trim35, Trp53inp2, Tshz1, Ttc28, Unc5c, Vangl2, Vash2, Vtn, Vwa5b2, Vwa8, Wdr11, Wdr19, Wdr37, Wdr6, Wls, Zbtb47, Zeb2, Zfp503, Zfp521, Zfp580, Zfp703, Zfp865, Zhx2, Zhx3, Zmiz1

Study: GSE130080
